Organism: Mus musculus
Source: Enrichr library HDSigDB Mouse 2021
Set type: gene signatures collected for Huntington's disease research
Resource: https://www.hdinhd.org/

Genes (909):
Thy1 Wnk4 Mb21d2 Deptor Mmp11 Abo Rflnb Sycp2 Nrk Slc8b1 Itga10 Prph Clvs2 Asb2 Dlk2 Hs3st3a1 Dok5 Meox1 Ctsh Grem2 Klf5 Ablim3 Vstm2l Rcan2 Ptprn
Hoxd4 Igfbp7 Disp3 Clec1a Spata25 Hoxb2 Itga1 Cacna1a Fat2 Sntb1 Grin2d Adam17 Fabp3 Plcb1 Pm20d1 Kcnh1 Plekha6 Sptbn4 Myh11 Sipa1l3 Pkd2l1 Gbx2 Kcnk3 Angpt1 Snta1
Tcea3 Tspan17 Kcnj6 P2ry14 Mecom Tmem119 Tfap2a Fgf9 Hivep2 Zcwpw2 Lin7a Col1a1 Sema5a Myom1 Itih3 Ajap1 Cbln1 Vwc2l Galnt9 Kirrel2 Ntrk1 Fam135b Frmpd3 Esm1 Sytl4
Col4a3 Lingo2 Ltbp4 Fxyd7 Shank1 Dock9 Dock8 Spock2 Thsd7a Pax5 C1qc Grm5 Hoxd8 Sorcs2 Tmem150a Ntng1 Asap3 Cabp7 Hoxc13 Hs3st5 Slc5a5 Rnf181 Inf2 Rnf152 Ankrd35
Lvrn Htr7 Rtl4 Kcnj2 Nphs1 Pax3 Fibin Ccbe1 Syt2 Npr3 Sema3e Slc35f4 Galnt17 Trim63 Thbd Cacnb1 Cpa2 Jakmip3 Slc25a42 Mrc1 Scube1 Gpc3 Ablim1 Nrg3 Isl2
Hoxb3 Stum Hoxa5 Myo16 Col8a2 Pdgfrl Irx2 Nipal2 Trpm6 Fmnl1 Fhdc1 Obscn Hoxd11 Spsb1 Nt5e Crispld2 Rab3c Apba1 Sult1a1 Penk Ankfn1 Kcnmb2 Cdc42bpg Olfml3 Phyhipl
Ctnna3 Igfbp5 Nell1 Acyp2 Zfr Sema3c Col5a1 Stap2 Ret Creg2 Plekhg3 Zmat4 Kcnh6 Col11a1 Aspg Dagla Gpr157 Foxc2 Lrrk1 Hoxd10 Slc6a11 Zkscan2 Hoxc9 Procr Aldh1a2
Col20a1 Bst2 Mab21l2 Myrip Radil Slc18a3 Lrmda Notum Cp Stra6 Nrg2 Arsi Arhgap36 Hoxc11 Pip5kl1 Chrm2 Gfra3 Hmcn2 Hoxa10 Scrt1 Epha7 Polr2d Adcy2 Cpne7 Myo18b
Ptprr Nefl Ppp1r1a Asb18 Galnt13 Tmem132e Slco2b1 Snph Megf6 Gdf6 Ache Dpt Unc13c Dlg2 Slc13a3 Itgbl1 Col14a1 Syndig1l Ngfr Pax8 Wnt11 Rit2 Pdzd2 Lrig3 Grin2a
Mfhas1 Sv2c Baiap2l1 Skor1 Lgr5 Syne3 Dlgap1 Elapor2 Plxdc2 Mc2r Vsnl1 Crhbp Greb1 Aox1 Catsperd Flvcr2 Il34 Adcy8 Mir483 Smim17 Me3 Col27a1 Afap1l2 Hotairm1 Trpc5
Col7a1 Rgs4 Abi3bp Ppargc1b Glra1 Pax9 Fgf12 Tnfrsf25 Mybpc1 Matk Card14 Csmd1 Rxfp2 Nefh Adra1d Esrrb Dusp15 Grid2 Pax2 Trmt9b Klhl6 Rgs11 Hsd11b2 Klhl14 Nrxn1
Tmtc2 Acer2 Ephx2 Meox2 Lynx1 Sdk2 C1qtnf2 Nhs Mst1r Kcnab1 Adcy1 Adamtsl4 Adcy9 Chrd Met Mapk4 Rapgefl1 Runx2 Hhip Pon3 Kctd16 Adamtsl1 Dzank1 Emilin3 Otof
Igf2 Adamtsl5 Gpc6 Tent5a Csf2ra Klhdc8a Ssh3 Pappa Cilp2 Mtus2 Ccnb1ip1 Ubap1l Hoxc10 Arhgef33 Tcf15 Tshz2 Plxdc1 Kcnk2 Atp2a1 Tex15 Ptgfrn Pltp Il17rb Hoxa3 Sdsl
Ankrd34b Dbi Cdh3 Fignl2 Gab3 Efna3 Rassf3 Casp12 H6pd Hopx Bmf Hck Galntl6 Osbpl6 Minar1 Eva1a Plec Ltk Sema3b Nipal1 C3ar1 Slc6a9 Marchf4 Aebp1 Chrna5
Pkhd1l1 Il15ra Lamp5 Slc67a1 Zbtb46 Cttnbp2 Tmem145 Ebf2 Slit2 Fndc5 Ebf3 Susd4 Smoc2 Kcnt1 Des Ramp3 F13a1 Fstl4 Htra1 Agps Sh2d5 Pou4f1 Ppfia4 Tmem266 Sec31b
Extl1 Gpr158 Lingo1 Hoxa2 Csdc2 Cd40 Wnt3 Sipa1l2 Dpf3 Ppp1r3c Neurl1b Prdm13 Tek Erbb3 Trpm5 Srrm3 Fam89a Cdkn2a Cpeb1 Tmem63c Flt1 Hoxb7 Rad51ap2 Tnmd Kcne4
Angptl2 Asic1 Tafa4 Mtnr1a Slc14a1 Adcyap1 Mxra8 Cpne8 F11r Uncx Lars2 Chrna3 Aatk Tmod1 Aopep Adamts10 Mir654 Arap1 Twist2 Nebl Tlx3 Ddit4l Htr1b Itga9 Adam12
Shisa3 Eef1a1 Ackr4 Casz1 Kifc2 Aldh1l1 Pou4f2 Grk4 Mc5r Nrgn Eda Aldh1a7 Atp13a5 Gli1 Islr Paqr6 Ism1 Tnni1 Slc6a13 Ppp1r13b Mro Hoxa6 Htr4 Slc30a3 Ppp2r2c
Aspa Cel Fgl2 Lat Csgalnact1 Myl6b Smpd5 Pax7 Scx Sema6c Hoxc6 Hoxc12 Spock1 Scn2a Adgrd1 Ripor2 Pdzrn4 Cul9 Lbx1 Cntnap1 Irx5 Pld5 Rimbp2 Lhx5 Stac2
Stk32b Ebf1 Spock3 Elfn2 Gpr22 Col9a1 Ntrk3 Cav1 Jarid2 Itga3 Capn5 Slc8a2 Clcn2 Olfm3 Gpld1 Arfgef3 Mcc Rec8 Kcnk9 Prtg Zbtb7c Pf4 Pmfbp1 Gbx1 Bmp3
Kcns3 Proser2 Arg1 Emcn Tgfb2 Foxd3 Jph2 Slitrk6 Mageb18 Plscr4 Sod3 Adamts2 Pygb Rasa4 Scn10a Ankrd55 Scube2 Aldh4a1 Wnt4 Spon1 Hcn1 Daam2 Mertk Greb1l Hrk
Abcc4 Pax1 Kcnma1 Pik3r5 Mir487b Meg3 Thsd4 Grm3 Axl Crip3 Hoxc5 Cntn3 Prss35 Pde1a Kcna4 Mab21l1 Mylk Vstm2b Tmem117 Plekhh2 Tbx2 Fam180a Cobl Smco3 Stxbp5l
Rapgef5 Hoxd9 Acta2 Ltbp1 Tbx3 Gjb2 Ptger4 B4galt1 Col9a2 Hmgcs2 Tmtc1 Ica1l Plod1 Stag3 Lsp1 Lhx3 Nlrp5 Nkx6-1 Fgd5 Adamtsl2 Syne4 B3gnt6 Tshz3 Fam163b Col6a2
Cyp2s1 Cpm Bdh2 Dok2 Crim1 Hoxc4 Chmp2b Rgmb Ankrd33b Lyve1 Marchf11 Cdhr4 Sned1 Zmynd15 L3mbtl4 Lgr4 Ctsf Cacna1h Cacna2d2 Ptgfr Barhl1 Meiosin Pcolce Dgkb Rbfox1
Chrm3 Adra1b Hpse2 Hoxd3 Fgf10 Klhl3 Dhrs3 Ptch1 Evi2a Pcdha4b Epha10 Cd300a Adgrf5 Trim9 Vwa5b2 Gpr61 Adra2b Plcxd3 Sptb Adap1 Mylip Ube2ql1 Cbfa2t3 Mir493 Pabpc1l
Adam11 Vsx2 Adamts1 Tbxas1 Hoxc8 Mir1197 Tmc3 Il1rapl2 Alk Abca1 Tbxa2r Cntn4 Stab1 Wnt5b Vill Cdh9 Artn Airn Filip1l Olfml2a Hs3st2 Hrc Clstn1 Egflam Crtac1
Scn9a Arhgef17 Pth1r Sncg Foxl1 Nod2 Sema3d Astn2 Cd36 Col22a1 Eml6 Prickle1 Marchf1 Mfap5 Cilp Slc26a7 Myom2 Gask1b Dock4 Tbx20 Asgr1 Adamts16 Creb3l1 Piezo2 Apob
Vamp5 Cd83 Ehhadh Kcnj8 Dmgdh Dmtn Cdh18 Angpt4 Akap7 Enc1 Tmem255a Hoxa7 Slc1a2 Cldn1 Lama3 Kazald1 Pitpnm3 Dchs2 Ntm Ttc6 Colgalt2 Lhx4 Tcerg1l Vgll3 Bean1
Jag2 Rasgef1c Lrrc2 Ina Chodl Cpz Snhg11 Dact2 Kctd8 Cercam Cyp27a1 Robo3 Fmod Ltbp2 Angptl1 Prima1 Tafa1 Lmx1b Arhgap6 Slc6a2 Tnfrsf11b Rapgef3 Clrn1 Carmn Rarres2
Bmp2 Lamb2 Col18a1 Skap1 Nhlh2 Dpysl4 Cbln4 Crhr1 Bdkrb1 Rapgef4 Hivep3 Stac Corin Lhx1 Synpo2 Bmp1 Hoxb6 Nkain4 Esr1 Hs6st3 Sytl2 Sdk1 Papolb Hspg2 Sec14l1
Hotair Tmem163 Gpr146 Tunar Adamtsl3 Fbln2 Ajm1 Adamts17 Iqsec3 C1ql2 A2m Gprin1 Pdzd7 Ccn4 Slc8a1 Grm8 Col2a1 Layn Ghr Foxf1 Rnf207 Trhde Rims1 Col15a1 Atp13a4
Epha8 Lgals6 Lrrc38 Foxb1 Slc16a11 Ptger3 Cacna2d3 Col12a1 Gja3 Ryr2 Sidt1 Col8a1 Fam78a Skap2 Ifit3 Irag1 Pla2r1 Osbpl10 Ano2 Fgfr4 Selenbp1 Papln Col24a1 Hoxb8 Dnm1
Vav3 Tnfrsf1b Podn Colec11 Ssc5d Hoxa1 Eya4 Skor2 Vsir Fstl5 C1qtnf3 Cyp7b1 Unc13d Kynu Crocc Wnt6 Traf1 Dock6 Cd55 Hoxb5 Gnat1 Prkce Gpc5 Vstm4 Maf
Rnf220 Nptx1 Prkn Gpat3 Cfhr4 Llgl2 Fbxo32 Nwd2 Otp Clstn2 Sec16b Fhl2 Caln1 Tmeff2 Ryr1 Dpyd Nrsn2 Slit1 Myocd Asic2 Pgr Serpind1 Col6a5 Hs3st3b1 Fer1l6
Synm Flywch2 Ank3 Cyp26b1 Galnt14 Hyal1 Rgs5 Arhgap30 Plcd1 Rps6kl1 Cdh5 Tshz1 Cdk5r2 Ifitm1 Prss12 Tnxb Fgf1 Hoxa4 Gpr4 Slc5a7 Bdnf Mpzl2 Actn2 Nefm Vstm5
Cxxc4 Slc6a12 Hoxb4 Mgp Gsta13 Ikbke Hoxd1 Klhl1 Meis1 Pde8b Traf3ip2 Trim47 Zfyve28 Asic4 Cxcl16 Dbx2 Zpld1 Adcy7 Mir541 Rhoj Ptgs1 Slc12a5 Mctp2 Slc22a3 Ngef
Hoxb9 Ablim2 Dpp4 Grem1 Pcdha2 Wipf3 Mgat4c Plekha4 Pi15

Gene list: Genes Down-Regulated In Brain Vs Spinal Cord Derived OPCs From E13.5 Mouse Embryos PMID30078729
Study: PMID:30078729
